Gene list: Seq Primary Hepatocytes Neurotropin GSE132251 4
Species: Mus musculus
Database: Enrichr library RNAseq Automatic GEO Signatures Mouse
Study: GSE132251
Set type: genes differentially expressed between conditions of a GEO RNA-seq study

Up-regulated or higher (250):
Tagln, Gadd45g, Gm10240, Acat3, Slc66a2, Rps8-ps1, Ccn2, Apoa1, Shf, Pom121, Midn, Gjb1, Ppdpf, Crp, Jpt1, Gm13370, Rpl13, Trim7, Klhl26, Srf, Serpine1, Slc2a1, Adrm1b, Serpina3n, Cdc42ep1,
Tagln2, Msmo1, Hspb6, Pafah1b3, Serpina1c, Msra, Ddr1, Pef1, Cd81, Map3k11, Shroom3, Grk5, Socs2, Tspo, Plekhg2, Tmem219, Jund, Ldlr, Cyp1a2, Cd151, Cyp51, Flnc, Gm20431, Cox7c, Dhcr7,
Rab43, Nsdhl, Fblim1, Mrpl52, Gas2l1, Trim47, Fam131c, Psrc1, Tnfrsf12a, Mup14, Rassf1, Fxyd1, H3f3c, A430005L14Rik, Dnpep, Tead2, Hspg2, Sox4, Itih3, Gtse1, Ppp1r14b, Dcakd, Rps15, Serpina10, Zyx,
Cyb5r3, Pak6, Fbxw5, Fgfr4, Tubb5, Sh3bgrl3, Pdlim7, Ccn1, Sphk2, Lypla2, Cdk18, Rbm42, Gstp1, Pgap6, Higd2a, Vtn, Tsc22d1, Dhcr24, Tcf3, Eif4a-ps4, Mrpl34, Serpina1b, Edf1, Cyp2d10, Stard10,
Babam1, Rarres2, Tecr, Tmsb10b, Josd2, Gpx1, Cnbd2, Fads2, Cyp2a12, Homer3, Gm4149, Gstm1, Ndufs7, Irf2bpl, Actc1, Ldha, Slc25a39, Asgr2, Rhob, Apoa2, Mark4, Crip2, Tmem115, Vps72, Sbk1,
Erdr1x, Palld, Hsd17b2, Cyp2d9, Rnaseh2c, Ubald1, Eno1, Ccnd3, Bbln, Cotl1, Fbxo6, Acaa1b, Actn4, Sco2, Apoc2, Sec61b, Tubb6, Ly6e, Fdps, AI837181, Cideb, Pla2g12b, Tkfc, Actb, Ifitm3,
Rps27rt, Rbm3-ps, Dusp10, Notch1, Kmt5c, Slc25a23, Cnn1, Uba52, Jun, Cyp2c70, Ier3, Ephx1, Ahdc1, Tmt1b, Igsf9, Slc39a4, Apoc4, Tgm2, Hmgcs1, Fosl2, Hspb1, Ctdsp1, Fibp, Tlcd2, Shisa4,
F12, Gm9791, Mup1, Endod1, Drg2, Abhd17a, Pgp, Peg10, Ldb1, Smpd3, Spon2, Itga5, Plat, Gemin4, Dmpk, Traf4, Rabac1, Cldn3, Thbs1, Pipox, Scaf1, Tssc4, Gstm2, Tuba1a, Cpne1,
D8Ertd738e, Bag3, Zdhhc4, Pcyt2, Plaur, Mgst3, Mif, Gm15427, Sigmar1, Ncor2, Cherp, Prr14, Cyp2d26, Znrd2, GM20721, Gstm3, Ier2, Agt, Apoc3, Mrps34, Shroom1, Krt8, Rps5, Adgrg1, Srebf1,
Lsr, Med25, Serpinf2, Idi1, Wbp1, Gale, Zdhhc8, Ptms, Actg1, Pcsk9, Mmp15, Tstd1, Errfi1, Mbd3, F3, Cope, Nr1h2, Rras, Tuba1c, Krt18, Elob, Tmsb4x, Btbd2, Rpl27-ps3, Ptov1

Down-regulated or lower (249):
1700018M17Rik Abca5 Abcc2 Acaca Adat3 Ahnak2 AI314180 AI987944 Aldh6a1 Angpt2 Ankrd12 Ankrd33b Anp32b Areg Asah1 Ascc3 Asns Asxl2 Atf6 Atm Atp6v1a Atp6v1c1 Atp6v1h Atrx AW549877
Bche Bdp1 Bex2 C1galt1 Cars1 Cd63 Cebpb Cebpz Cep192 Cep83 Chac1 Chd2 Chmp3 Clcn3 Clip1 Cndp2 Cnot6 Cntrl Cobll1 Cpe Crebl2 Cryzl1 Ctsl Cul3 Cyp3a13
Ddit3 Dennd4a Dera Dhx40 Dmxl2 Dnaja1 Eea1 Eif1 Eif3c Eif3e Eif3j2 Eif4a1 Eif5b Elac1 Epg5 Eprs1 Esf1 Etf1 Exd2 Exosc9 Fam50a Fkbp3 Fnip1 Rufy3 Ghitm
Gla Glce Gm10163 Gm10297 Gm12481 Gm12693 Gm12751 Gm13461 Gm13597 Gm14434 Gm15365 Gm15542 Gm15596 Gm18537 Gm28036 Gm29397 Gm37988 Gm4294 Gm43064 Gm4332 Gm45140 Gm4631 Gm5148 Gm5641 Gm5776
Gm6451 Gm6501 Gm7008 Gm7334 Gm8121 Gm8355 Gm8623 Gm9385 Gm9531 Gm9762 Gm9790 GM9817 Gm9892 Golga4 Gpnmb Gtf2h1 Gtpbp4 Herpud1 Hgsnat Hnrnpa1 Hnrnpa2b1 Hsp90b1 Hspa4l Hspa5 Hspa9
Hspd1 Il1rn Rif1 Iws1 Kif3a Klhdc4 Lbhd1 Lmbrd2 Lpin2 Lratd2 Lrpprc Lrrc17 Ltv1 Lyst Manf Maoa Mdfic Mfsd1 Mia2 Atr Mob1b Mospd1 Mphosph10 Mup10 Mup11
Mup13 Mup18 Mup19 Mup2 Myo5a Nampt Nap1l1 Nars1 Nasp Niban1 Npm1 Nqo2 Nr1d2 Nsa2 Nucleolin Odf2l Optn Pck2 Pdap1 Pdhb Pdzd8 Phactr2 Phgdh Pi4ka Plp2rt
Pmm1 Pola1 Polr1f Prr16 Psat1 Psip1 Ptges3-ps Lars1 Rab11a Rars1 Rassf6 Rbm12b2 Renbp Retreg1 Riok3 Rnf141 Rpl14-ps1 Rpl17 Rpl21 Rps24 Rps27 Rps3a2 Rragd Sars1 Scpep1
Sel1l Serpinb6a Skp1 Slc25a13 Slc2a2 Slc40a1 Slc7a11 Slc7a2 Slk Sltm Smarca5-ps Smim13 Sqstm1 St13 Rp2 Strn3 Suco Sumo1 Suz12 Tax1bp1 Tbc1d15 Tbce Tceal9 Me1 Tfb1m
Tgoln1 Tmed2b Tpt1-ps3 Trpm7 Ttc39b Tut4 Txnip Txnrd1 Uba52rt Ugdh Ugt1a5 Ugt2b34 Ugt2b35 Uimc1 Vps13a Vps13c Wdr38 Xkr9 Xpot Yme1l1 Zfp182 Zfp593os Zfp984 Znf41-ps
